Organism: Homo sapiens
Source: Harmonizome dataset Carcinogenome Chemical Perturbation Carcinogenicity Signatures
Set type: small molecule perturbation
Association: gene-small molecule perturbation associations by differential expression of gene following small molecule perturbation
Measurement: gene expression by L1000 assay

Increased expression (47):
- SPAG4 (sperm associated antigen 4)
- SSBP2 (single stranded DNA binding protein 2)
- MEF2C (myocyte enhancer factor 2C)
- CXCR4 (C-X-C motif chemokine receptor 4)
- TBX2 (T-box transcription factor 2)
- RELB (RELB proto-oncogene, NF-kB subunit)
- LGMN (legumain)
- TCTN1 (tectonic family member 1)
- CDK19 (cyclin dependent kinase 19)
- GPATCH8 (G-patch domain containing 8)
- SKA1 (spindle and kinetochore associated complex subunit 1)
- TCFL5 (transcription factor like 5)
- SPC25 (SPC25 component of NDC80 kinetochore complex)
- AGR2 (anterior gradient 2, protein disulphide isomerase family member)
- DHRS7B (dehydrogenase/reductase 7B)
- ITGA7 (integrin subunit alpha 7)
- CENPE (centromere protein E)
- PJA2 (praja ring finger ubiquitin ligase 2)
- POLE3 (DNA polymerase epsilon 3, accessory subunit)
- MSRA (methionine sulfoxide reductase A)
- UBAP1 (ubiquitin associated protein 1)
- KAT7 (lysine acetyltransferase 7)
- CHD1 (chromodomain helicase DNA binding protein 1)
- RUFY1 (RUN and FYVE domain containing 1)
- RNASE2 (ribonuclease A family member 2)
- DCTN4 (dynactin subunit 4)
- DCLRE1B (DNA cross-link repair 1B)
- RBL1 (RB transcriptional corepressor like 1)
- SAR1B (secretion associated Ras related GTPase 1B)
- TNNC2 (troponin C2, fast skeletal type)
- EFNB2 (ephrin B2)
- PPP2CA (protein phosphatase 2 catalytic subunit alpha)
- COQ2 (coenzyme Q2, polyprenyltransferase)
- TMOD1 (tropomodulin 1)
- SLC5A6 (solute carrier family 5 member 6)
- LAPTM5 (lysosomal protein transmembrane 5)
- CDH4 (cadherin 4)
- OLFML2B (olfactomedin like 2B)
- CSNK1A1 (casein kinase 1 alpha 1)
- NFE2L3 (NFE2 like bZIP transcription factor 3)
- SDHAF3 (succinate dehydrogenase complex assembly factor 3)
- MYF6 (myogenic factor 6)
- COMMD3 (COMM domain containing 3)
- UBA2 (ubiquitin like modifier activating enzyme 2)
- PECAM1 (platelet and endothelial cell adhesion molecule 1)
- CASQ2 (calsequestrin 2)
- EMP3 (epithelial membrane protein 3 (MAM blood group))

Decreased expression (47):
MPC2, CDC20, HSPA8, GNAS, ACAA1, ATP5F1E, SUPV3L1, CD96, STAT4, PIH1D1, GRWD1, ELOVL1, ALDH7A1, HEG1, PIK3C2B, IFITM3, MVP, PFN1, FAH, KDM3A, SRBD1, CR2, DDX19B, MNX1, WNT11,
MADD, UBE3C, TUBA4A, PPIB, PXDC1, VGLL3, IQSEC1, MYRIP, PAX6, SKAP1, ATP9A, MED17, MTIF2, ZFHX4, SCG3, THBS2, PRR5, INS, IGFBP7, PTPN4, TIRAP, B4GALT2

Set: CRCGN015_MCF10A.TP53.M_24H:P09
4-aminodiphenyl 11.12 um perturbation at 24 h in MCF10A.TP53.M (Carcinogenome)
